Gene list: CRCGN017_MCF10A.WT.HP_24H:D14
Species: Homo sapiens
Database: Harmonizome dataset Carcinogenome Chemical Perturbation Carcinogenicity Signatures
Description: galangin with tcdd perturbation at 24 h in MCF10A.WT.HP (Carcinogenome)
Set type: small molecule perturbation
Association: gene-small molecule perturbation associations by differential expression of gene following small molecule perturbation
Measurement: gene expression by L1000 assay

Increased expression (16):
- GNAI1 (G protein subunit alpha i1)
- LOXL1 (lysyl oxidase like 1)
- ADAM10 (ADAM metallopeptidase domain 10)
- WIF1 (Wnt inhibitory factor 1)
- DHDDS (dehydrodolichyl diphosphate synthase subunit)
- SLC25A13 (solute carrier family 25 member 13)
- GPATCH8 (G-patch domain containing 8)
- TSR2 (TSR2 ribosome maturation factor)
- PARN (poly(A)-specific ribonuclease)
- DHRS2 (dehydrogenase/reductase 2)
- AGO1 (argonaute RISC component 1)
- DNMT3B (DNA methyltransferase 3 beta)
- SLC25A46 (solute carrier family 25 member 46)
- AP3M2 (adaptor related protein complex 3 subunit mu 2)
- PDSS2 (decaprenyl diphosphate synthase subunit 2)
- KIF1B (kinesin family member 1B)

Decreased expression (68):
POLR2I, CNDP2, ISOC1, SGK1, KIF20A, CANT1, DNAJA3, PSENEN, GDF15, ACAA1, SLC7A5, LIN37, NKX2-5, HSPA1A, RNF123, BAD, CDC20, MYLK3, TCAP, LRFN3, PLK1, OSGIN2, DES, COX6A2, MAPKAPK3,
GAMT, PRLH, FOXL2, RAB40C, MYL2, DYNLT1, CKM, CSRP3, IL18R1, HPS6, ZNF516, LDB3, NKG7, TNNC2, ITGA9, TBCB, GDF7, GSTA1, KLHL41, LFNG, SLC27A6, CCDC198, FKRP, ART3, HCRT,
HAPLN2, MYL11, ITGB1BP2, SEC14L4, TNNI1, CSF2, MYH7, KMT2B, CUBN, MYL1, ROS1, SYNPO2L, RNF32, HIRA, LOC122539214, A1CF, UPB1, H1-3
